Perturbed factor: NFYB (DataSet_01_238)
Species: Homo sapiens
Database: KnockTF
Method: differential expression after knockdown or knockout of a transcription factor or cofactor; direction is not given

Most changed genes, in the source's order (500):
MMP1, NFYB, ALPP, CRYBA4, CRISP3, CYP4B1, CCL4, CLDN7, LRRC17, CCIN, ADI1, RARS2, PAK3, PDE6C, CFHR5, FADS2, RENBP, NUDT2, CDHR1, DPEP3, ARHGAP22, C1orf116, SLC30A1, DCHS2, KRT15,
MMP20, PRSS50, ZNF165, CNN1, SFRP1, ZNF343, MS4A5, CCRL2, CSRP3, ADH1C, SH3BGR, BTN3A3, ZNF471, KCNG2, MMP3, COL3A1, CAB39L, CALY, TUBB2B, ABCB1, EYA1, SOX14, ACSM3, IFIT1, ABCG5,
FBXW4P1, PSG3, BTNL8, KRT76, KCNJ10, HYAL4, FABP4, TGM2, MNS1, CD72, HBD, HOPX, EMCN, BMP3, CYTIP, GIPC2, GGTLC2, OLFML2A, TEX12, NCF2, SECTM1, PDCD1LG2, NT5E, HGC6.3, PGAP2,
ATXN8OS, CAV3, OTC, CACNA1F, BAIAP3, LPL, REN, SOAT2, TPSD1, SLCO4C1, FOXN1, FHL5, PGR, EDN2, JCHAIN, IZUMO4, ABCA8, ASB9, GDAP1L1, WNT5B, GLCE, GRIK4, CCR5, PRDM14, PRDM13,
CDH7, POU2F3, BTN3A2, C3orf36, WDR37, PLA1A, FGF16, KNL1, MYL1, NFYA, PROC, PLCH2, ATP4A, CLDN4, SERPINA3, ACOXL, FSTL1, SERPIND1, APOB, SHC3, ABCD2, HBQ1, GSTA3, GLUL, STAR,
NRG1, WNT11, RFX4, GASK1B, NUP58, IMPG1, ZMAT4, TUBA1A, NIN, TLX3, BBOX1, LIPC, DSCAM, CDX4, FPR3, CYP4F2, ADRB1, CA14, SYN3, WFDC1, CDH20, ADAM19, MEOX1, FMO6P, DENND2D,
PRKCZ, SLC7A10, DENND2A, NOL4, HIGD1B, GUCY1A2, PRND, SCN9A, MBL2, CACNA1E, INHBE, HAS1, LYVE1, SERPINA10, MCF2L, PDE6H, TMT1A, C3AR1, CYP4F8, VIP, NPBWR2, ZBBX, DCPS, TLX1, ZNF549,
IL17A, BAGE, RARRES2, IL32, KIAA0408, GNMT, SLC13A3, SERPINI1, COL5A2, CSGALNACT1, AGBL3, IGFBP5, DUSP21, RTP4, CDON, S100A7, ABCB8, ADAMDEC1, SGPP1, GCM1, TWIST1, NCR1, EDN1, CXCL14, MPIG6B,
HAPLN1, MEGF6, DSC1, TUBB1, PCDH12, PDLIM1, APBA1, IL1RAPL2, CRYBB1, SERPINB7, BTC, HOXB8, HPD, POU6F2, BTN1A1, ATOH1, DRC11, P2RY13, OSBPL9, LRP2BP, HS3ST3A1, CDH9, TMEM184C, GDF15, TRPC4,
DPT, PTGFR, FUT8, TMEM140, SLC6A15, GYPE, RNASE4, DMP1, SUSD5, GRM8, CCL24, H2AC8, ASIP, PTPRS, MT1E, SOX5, MYO1E, GZMH, COX7A1, HPR, IL18RAP, GABRB2, ALPL, MTMR7, MEPE,
ANGPTL2, IL13RA2, HLA-DQA1, FABP1, WDR6, EPHA7, PPY2P, NBR2, CPN2, ADAM11, CAMTA1, ADGRL3, SV2A, CDC25C, SAMD9, NOX3, NFYC, LILRA4, HSD3B1, PCCB, ATP1A2, ATP8B4, H2BC21, XRCC3, ISL1,
CDH16, TIMP4, SNAP91, SKAP1, MMP28, IL20RA, TGFBI, MT1M, GPM6A, HMGCS1, ABCA4, ACOX2, BNC1, CST5, NOS3, VASH2, GFI1B, CAV2, NDRG4, HSD11B2, MMP13, CRNN, DNAH9, KCNS1, GGCT,
TSPOAP1, SCNN1G, CXCR2, S100A9, CCN4, PLAC1, KCNA1, PGCKA1, INSM1, HSPA1L, TCF21, FCMR, ZNF141, LAD1, VNN3P, PPP1R1A, KCND1, ZNF682, CCR1, ASPN, TREM2, AADAC, STC1, ARID3B, MYOC,
KCNJ8, THBS2, DIAPH3, SLC1A1, EZH1, ENDOU, MT1F, GCGR, KRT13, FGF20, LTBP1, KCNE5, PCDH11X, ST8SIA1, VILL, RCE1, ATXN1, CXCR6, WARS1, HNF4G, CRTAM, ANGPT4, PDE6A, ELAPOR1, SLC12A8,
SNX7, RGS4, DNAAF8, KCNJ6, PHYHIP, DDX25, EGR4, BNIP3, LPO, MTNR1B, GALT, IL21R, SLC8A2, CYP24A1, FKBP5, P2RX3, IL2, GPR25, IRF7, GIMAP4, SLC2A3, SCG5, FLVCR2, ITIH1, MYF5,
ALOX12, CCDC198, GRIN2C, PAEP, PRPH2, KCNMB2, CLDN9, CCL16, CEMP1, CORO7, MAP2K6, P2RY1, VPS13C, UMOD, HGFAC, LAMA1, OGN, CARTPT, KRT84, CA5A, SOX3, SOX21, TAGLN, RNF32, CNPY3,
GYS2, SLC19A1, DCLK1, RASL12, PIK3R3, FAM3C, G0S2, PLA2G2E, PKD2, IVD, YOD1, PSTPIP1, PRM1, APOBEC3G, HOXB13, LRRN2, SNRNP25, FMO1, TNFRSF1B, SLC6A6, KRTAP1-1, IQCH, GOLPH3L, ACTR3B, ZBTB6,
TMPRSS11E, FN3K, MS4A4A, KIR3DL1, NNAT, HMGA2, EPB41, FXYD2, SELE, HYAL1, FOLR1, ADISSP, EPHX2, TMC5, XCR1, TIMP3, C5orf22, RALYL, MYOD1, MYOT, ANK2, FAM124B, PPFIBP2, EML4, LUM,
EPHA4, LHX5, TRPV6, KRCC1, CNTLN, SLC25A13, NEUROG1, SIRT4, PVRIG, TBL1XR1, SIVA1, GUCA2A, ITPKB, REEP1, OSM, CETP, CRCT1, ACSL3, PLCL1, BCR, GBP2, ADAM18, TTLL1, ARHGDIB, MLC1,
GPC3, PDE11A, ULBP1, EPYC, SCN7A, CDH13, TNFRSF9, RNF38, PMS2P1, RAB40A, PSG5, AQP1, RCN1, ZKSCAN1, H3C8, LENEP, IHH, UGT2A3, UGT2B4, PDIA4, DDX4, SLC15A3, SEC14L3, CELP, RABEPK
